Organism: Homo sapiens
Source: Enrichr library LINCS L1000 Chem Pert
Set type: genes differentially expressed after treatment with a drug or compound
Resource: https://clue.io/

Up-regulated or higher (109):
- GOLGA1 (golgin A1)
- ZNF821 (zinc finger protein 821)
- ITGA4 (integrin subunit alpha 4)
- HUS1 (HUS1 checkpoint clamp component)
- TBC1D9B (TBC1 domain family member 9B)
- NFKB2 (nuclear factor kappa B subunit 2)
- BMP15 (bone morphogenetic protein 15)
- PTPN12 (protein tyrosine phosphatase non-receptor type 12)
- SDC1 (syndecan 1)
- PAGR1 (PAXIP1 associated glutamate rich protein 1)
- KCNK10 (potassium two pore domain channel subfamily K member 10)
- CEP72 (centrosomal protein 72)
- ACOX1 (acyl-CoA oxidase 1)
- MEIS3P1 (Meis homeobox 3 pseudogene 1)
- GSC2 (goosecoid homeobox 2)
- MARS1 (methionyl-tRNA synthetase 1)
- ARHGAP11A (Rho GTPase activating protein 11A)
- DR1 (down-regulator of transcription 1)
- CCNA1 (cyclin A1)
- CCKBR (cholecystokinin B receptor)
- GHR (growth hormone receptor)
- ARHGAP28 (Rho GTPase activating protein 28)
- HAB1
- VCAM1 (vascular cell adhesion molecule 1)
- SZRD1 (SUZ RNA binding domain containing 1)
- OGFOD3 (2-oxoglutarate and iron dependent oxygenase domain containing 3)
- NPM1 (nucleophosmin 1)
- APBB2 (amyloid beta precursor protein binding family B member 2)
- BEST2 (bestrophin 2)
- PPP6R1 (protein phosphatase 6 regulatory subunit 1)
- DSN1 (DSN1 component of MIS12 kinetochore complex)
- GDF10 (growth differentiation factor 10)
- ODR4 (odr-4 GPCR localization factor homolog)
- SEC63 (SEC63 protein translocation regulator)
- ARL4C (ARF like GTPase 4C)
- CACNA1D (calcium voltage-gated channel subunit alpha1 D)
- DYRK2 (dual specificity tyrosine phosphorylation regulated kinase 2)
- BAIAP2 (BAR/IMD domain containing adaptor protein 2)
- BCL7C (BAF chromatin remodeling complex subunit BCL7C)
- MTMR7 (myotubularin related protein 7)
- MAP2K2 (mitogen-activated protein kinase kinase 2)
- DTX2 (deltex E3 ubiquitin ligase 2)
- GNAQ (G protein subunit alpha q)
- ATP2B3 (ATPase plasma membrane Ca2+ transporting 3)
- ZNF862 (zinc finger protein 862)
- C1QB (complement C1q B chain)
- PNP (purine nucleoside phosphorylase)
- NBR1 (NBR1 autophagy cargo receptor)
- CA12 (carbonic anhydrase 12)
- ALG8 (ALG8 alpha-1,3-glucosyltransferase)
- NR4A2 (nuclear receptor subfamily 4 group A member 2)
- FAM168B (family with sequence similarity 168 member B)
- NOTCH1 (notch receptor 1)
- B9D2 (B9 domain containing 2)
- ITPR1 (inositol 1,4,5-trisphosphate receptor type 1)
- RELB (RELB proto-oncogene, NF-kB subunit)
- FN1 (fibronectin 1)
- ZNF83 (zinc finger protein 83)
- CEP104 (centrosomal protein 104)
- TAF7L (TATA-box binding protein associated factor 7 like)
- PTMA (prothymosin alpha)
- P4HA2 (prolyl 4-hydroxylase subunit alpha 2)
- OLFML2B (olfactomedin like 2B)
- NABP1 (nucleic acid binding protein 1)
- TCP10L3 (t-complex 10 like 3 (pseudogene))
- CCNA2 (cyclin A2)
- CD164 (CD164 molecule)
- ARHGAP35 (Rho GTPase activating protein 35)
- ZNF91 (zinc finger protein 91)
- KDM6A (lysine demethylase 6A)
- ARHGAP33 (Rho GTPase activating protein 33)
- TAF4 (TATA-box binding protein associated factor 4)
- PMEPA1 (prostate transmembrane protein, androgen induced 1)
- EI24 (EI24 autophagy associated transmembrane protein)
- CYFIP1 (cytoplasmic FMR1 interacting protein 1)
- BTF3P11 (basic transcription factor 3 pseudogene 11)
- HLA-F-AS1 (HLA-F antisense RNA 1)
- TLL2 (tolloid like 2)
- REX1BD (required for excision 1-B domain containing)
- H2BC4 (H2B clustered histone 4)
- C1orf116 (chromosome 1 open reading frame 116)
- ATXN2L (ataxin 2 like)
- NTRK2 (neurotrophic receptor tyrosine kinase 2)
- NRG1 (neuregulin 1)
- TAF1A (TATA-box binding protein associated factor, RNA polymerase I subunit A)
- CCND2 (cyclin D2)
- KIF18B (kinesin family member 18B)
- CLEC16A (C-type lectin domain containing 16A)
- GK (glycerol kinase)
- SLC27A3 (solute carrier family 27 member 3)
- ALDH7A1 (aldehyde dehydrogenase 7 family member A1)
- AHCYL2 (adenosylhomocysteinase like 2)
- PTGES (prostaglandin E synthase)
- HNRNPA3 (heterogeneous nuclear ribonucleoprotein A3)
- PBX1 (PBX homeobox 1)
- PRNP (prion protein (Kanno blood group))
- MAP3K4 (mitogen-activated protein kinase kinase kinase 4)
- ALDH3A2 (aldehyde dehydrogenase 3 family member A2)
- APOOL (apolipoprotein O like)
- DHRS12 (dehydrogenase/reductase 12)
- DAPK1 (death associated protein kinase 1)
- KCNF1 (potassium voltage-gated channel modifier subfamily F member 1)
- NCR3 (natural cytotoxicity triggering receptor 3)
- EN1 (engrailed homeobox 1)
- CLPX (caseinolytic mitochondrial matrix peptidase chaperone subunit X)
- APOE (apolipoprotein E)
- LAP3 (leucine aminopeptidase 3)
- KIF22 (kinesin family member 22)
- TCF20 (transcription factor 20)

Down-regulated or lower (156):
AAK1, AASDHPPT, AASS, ACTN4, ACTR2, ACVR1, ADAM28, ADAMTS9, ADCY1, ADGRB1, ADGRE3, ADH5, ADM, ADSS2, AGER, AIMP2, ALDOA, ALX3, AMIGO2, AMMECR1, ANKRD12, APBB2, APEX1, ARAP2, ARHGAP25,
ARHGAP33, ARHGEF17, ASPN, ATP5MG, ATP6V1D, ATRAID, AURKA, B3GALT1, BAHD1, BICD2, BLCAP, BMP1, BMP6, BMP8A, BTBD3, CACNB1, CASKIN2, CCDC81, CCDC92, CCL5, CCZ1, CD81, CDC14B, CDHR1, CDKN1C,
CEND1, CENPM, CEP83, CFLAR, CHD3, CHPF2, CHRNA4, CLEC1B, CLEC7A, CLN3, COL10A1, CR2, CRB1, CROCCP3, CUL9, DAXX, DDR1, DEGS1, DENR, DIRAS3, DMAC2L, DNAJB4, DNAJC4, DOCK6, DSP,
ECHDC1, EHD1, EHMT1, EIF1AX, EIF4G1, EIF5A, ELF4, ELK4, EMX1, ENPP1, EP300, ERAP1, ERGIC3, ERLIN1, ESR1, EYA2, FBXO11, FBXO9, FDFT1, FN1, FOXD2, FOXF1, FRS2, FUBP1, GABRR2,
GART, GDI2, GFI1B, GHITM, GP2, HBB, HHEX, HLA-DMA, HLA-DRA, HMGCS1, HOOK1, ITCH, JMJD6, KCND3, LHCGR, LINC00574, LINC00652, LINC01565, LOC100170939, LRP10, LRP3, METTL4, MRPS16, MSH6, MYL9,
MYO1F, NOC2L, NRAS, OXSM, PIGB, PLSCR1, PMAIP1, POLD4, POP4, PRL, PUS7L, RAB11B, RAC2, RAI14, RFX5, RPAP1, SFN, SGF29, SH3BP5, SHB, SHC1, SLC25A16, SLF2, SMNDC1, SOCS2,
SOX11, STAT5B, TOP2A, TSPAN6, UBE2L6, USP14

Gene list: CPC018 A549 24H-trichostatin a-10.0
